canadine
Homo sapiens, DSigDB

Evidence: expression signature from Connectivity Map microarrays

Down in HL60 cells (1):
CYP1B1

Down in MCF7 cells (2):
- CYP1A1 (cytochrome P450 family 1 subfamily A member 1)
- CYP1B1 (cytochrome P450 family 1 subfamily B member 1)

Up in MCF7 cells (1):
SLC35E2A

Down in PC3 cells (14):
CSTF2T CYP1B1 DNPH1 FXYD3 IL1B MEX3D MRPS12 PFDN6 PLEKHJ1 PPP3R1 RC3H2 RUSF1 SLC25A11 SNIP1

Up in PC3 cells (3):
- RNASE1 (ribonuclease A family member 1, pancreatic)
- MAP1A (microtubule associated protein 1A)
- TJP3 (tight junction protein 3)
